Organism: Rattus norvegicus
Source: Enrichr library Aging Perturbations from GEO
Set type: genes differentially expressed between older and younger samples
Resource: http://www.ncbi.nlm.nih.gov/geo/

Up-regulated or higher (459):
Acta2, Actb, Actg1, Actn4, Aebp1, Ahnak, Alpl, Anapc5, Ankrd1, Anxa2, Anxa5, Aph1a, Aplp2, Apoc3, Apoe, App, Aprt, Aqp1, Arf4, Arf5, Arf6, Arpc4, Arrdc1, Asph, Aspn,
Atp5pb, Atp5pf, Atp6ap1, Atp6v0c, Atp6v1d, B2m, Bax, Bglap, Bgn, Bnip3l, Btg1, C1r, C1s, C4b, Ca3, Calr, Calu, Capg, Capn1, Capn2, Capns1, Capza1, Cbfb, Cd37, Cd59b,
Cd74, Cd81, Cd9, Cdo1, Cfd, Cfl1, Chkb, Ckb, Cltc, Clu, Cluh, Cma1, Col12a1, Col15a1, Col1a1, Col1a2, Col2a1, Col3a1, Col5a1, Col5a2, Comp, Copz1, Coro1a, Cox4i2, Cpa3,
Mcpt1, Cr1l, Crip2, Crispld2, Crp, Crtap, Cs, Csnk2b, Csrp1, Ctbp1, Ctsb, Ctsd, Ctsh, Ctsl, Ctss, Cxxc5, Cyp2a1, Dab2, Dad1, Dapk2, Dcn, Ddr1, Ddx39b, Ddx3x, Dgkz,
Dhx9, Dlg4, Dmbt1, Dock8, Drd3, Dynlrb1, Eaf1, Eef1a1, Eef1g, Eef2, Eif2b2, Eif3b, Eif4e2, Eif4g2, Eloc, Emp1, F2r, Fabp4, Fabp6, Fau, Fcgrt, Fgfr1, Fhip2a, Flot1, Flot2,
Fmod, Fn1, Frmd6, Fstl1, Ftl1, Fxyd1, G6pd, Gabarap, Gas6, Gdi1, Gdi2, Gipc1, Gnai2, Gnas, Gnb1, Gnb2, Gng11, Gng5, Gns, Gpc1, Gpx7, Grb10, Grina, Gsk3a, Gskip,
H19, H2az1, Hadhb, Hdlbp, Hibadh, Hikeshi, Hmgb1-ps33, Hmox1, Hnrnpa2b1, HNRNPA3-PS1, Hnrnpab, Hnrnpk, Hnrnpu, Hp, Hspb1, Hspe1, Huwe1, Ibsp, Id3, Ifitm3, Igfbp6, Igh-6, Inf2, Insig1, Itga1,
Itgb1, Itm2b, Itpr3, Jph2, Klf6, Klhl41, Lamc1, Lamtor1, Lbh, Lck, Lgals1, Lgals3, Lgals3bp, Lipa, Lipe, Litaf, Lmna, Hbbl1, Kiaa0040, LOC100362110, Rps24l7, LOC100363671, LOC100364212, RT1-CE15, LOC100366233,
Rbm39, LOC257642, RT1-T24-4, LOC361942, LOC366772, Fcgr2al1, LOC499355, LOC501503, Rnf130, LOC683399, H2az2, Rpl32l3, Stmp1, Rpl23a-ps20, Lox, Loxl1, Lpl, Lum, Lyz2, Man2b1, Map1lc3a, Mapk3, Mcm7, Mcpt10, Mfge8,
Mgp, Mgst1, Mllt10, Mmp13, Mmp14, Mmp2, Morf4l2, Mrfap1, mt-Co1, mt-Co3, mt-Nd2, Mt1a, Mt2, Myadm, Mybpc1, Mycbp2, Myl12a, Myl2, Myl6, Myl6b, Myl9, Naca, Natd1, Nbl1, Ndufc2,
Nenf, Nexn, Nfyc, Ninj1, Nktr, Nnat, Nnt, Notch3, Nr4a1, Nucb1, Nudt4, Nxf1, Olr1469, Nupr1, Paics, Papss1, Papss2, Pdha1, Pdlim1, Pdyn, Pea15, Pebp1, Pfn1, Pitpna, Plcg1,
Plin2, Plk1, Plod2, Plod3, Plpp1, Pmepa1, Pmp22, Pnn, Polr2h, Postn, Ppp1ca, Ppp1cb, Ppp1cc, Ppp2cb, Ppp2r1a, Ppp2r5a, Prdx1, Prdx2, Prnp, Psap, Psmd11, Psme1, Psme4, Ptgir, Ptma,
Ptms, Ptov1, Ptp4a2, Pttg1ip, Rab11fip3, Rab11fip5, Rab5b, Rab6a, Rabac1, Rack1, Raf1, Ralgds, Rara, Rchy1, Rcn3, Hmgb2l2, RGD1564318, Cd36l1, Rhob, Rhoc, Rpl10, Rpl10a, Rpl11, Rpl12, Rpl13a,
Rpl15, Rpl17-ps1, Rpl18, Rpl18a, Rpl22, Rpl24, Rpl26, Rpl27, Rpl27a, Rpl28, Rpl29, Rpl3, Rpl30, Rpl31, Rpl36, Rpl36al1, Rpl39, Rpl4, Rpl6, Rpl7a, Rpl8, Rpl9, Rplp0, Rpn2, Rps10,
Rps12, Rps14, Rps15, Rps15a, Rps17, Rps19, Rps23, Rps25, Rps4x, Rps7, Rps8, Rps9, RT1-Ba, RT1-Da, RT1-Db1, RT1-DMa, Runx1, S100a10, S100b, Scd, Sdc2, Sdc4, Sdcbp, Sec61b, Sec62,
Selenop, Serinc3, Serpine2, Serping1, Serpinh1, Sfxn3, Sik2, Sirt2, Slc25a1, Slc25a11, Slc29a1, Slc3a2, Slc40a1, Smim12, Smpx, Sncg, Snd1, Snrnp70, Snrpel1, Sod1, Sparc, Sparcl1, Spp1, Spry1, Srsf11,
Srsf2, Srsf5, Ssr3, Stk10, Sult5a1, Svil, Tagln, Thbs4, Thrsp, Thy1, Timp2, Tln1, Tmbim6, Tmed10, Tmem255b, Tmem59, Tmsb4x, Tnn, Tns3, Tomm6, Tpi1, Tpm2, Tpsab1, Tpsb2, Tpt1,
Traf3ip2, Trappc1, Tsc22d1, Tspan3, Tspo, Ttc3, Tuba1b, Tuba1c, Tubb5, Twf1, Txn2, Txnip, Uba52, Ubc, Ube2j2, Ubr5, Ubxn1, Ucp2, Ugdh, Unc50, Use1, Vamp2, Vat1, Vim, Vmp1,
Vps29, Ywhab, Ywhag, Ywhaz, Zfand6, Zfp36, Zfp36l1, Zfp580, Zranb2

Down-regulated or lower (140):
Acadm, Acp5, Acta1, Akr1a1, Alas2, Aldoa, Alox15, Asb2, Atp1b3, Atp2a1, Atp5f1a, Atp5f1b, Atp5f1c, Atp5f1e, Atp5mc1, Atp5po, Cbx1, Ccng1, Cd3e-ps1, Ckm, Ckmt2, Cox4i1, Cox5a, Cox5b, Cox6a2,
Cox7a2, Cox8b, Cpe, Cryab, Cst3, Ctdsp1, Cyb5a, Cyba, Cyc1, Cycs, Defa5, Des, Dhfr, Fabp3, Fkbp3, Gal, Gpx1, Gpx3, Gstm5, HBA1, Hbb-b1, Hsp90aa1, Hsp90ab1, Hspa8,
Hspb6, Ldha, Lgals9, LOC100361259, LOC100363434, Lypd8l1, Hba-a3, Ndufs6, Cox6b1, Map2k1, Mapk6, Mdh1, Metrnl, Mgst3, Mmp9, Mpc1, mt-Atp6, mt-Co2, mt-Cytb, mt-Nd1, mt-Nd5, Mt3, Mybpc2, Myh1, Myh2,
Myh4, Myh7, Myl1, Myl11, Myl3, Ndufa3, Ndufa5, Ndufa6, Ndufa8, Ndufa9, Ndufab1, Ndufb2, Ndufb4, Ndufb8, Ndufb9, Ndufc1, Ndufs4, Ndufs7, Ndufv2, Ndufv3, Nedd8, Nme2, Padi4, Pcna, Pdia6,
Pf4, Pfkm, Pomp, Ppia, Prss35, Np4, Psmb2, Psmb4, Psmc5, Psmd13, Pth1r, Pvalb, Pygm, Ratnp-3b, Rpl35, Rpl5, Rps11, Rps16, Rps2, Rps27a, Rps29, Rps6, Rpsa, Rrad, Rsad2,
S100a8, S100a9, Slc25a4, Tcap, Timm17a, Tmsb10, Tnnc2, Tnni2, Tnnt3, Tuba1a, Tuba4a, Ubb, Ube2a, Uqcrfs1, Ybx1, Ybx3

Gene list: Rat femur 32 weeks vs 58 weeks GDS509 aging:273
Study: GDS509
